# Top Astrocyte-Specific Genes In Humans And Mice PMID29892006

Organism: Homo sapiens
Source: Enrichr library HDSigDB Human 2021
Set type: gene signatures collected for Huntington's disease research
Resource: https://www.hdinhd.org/

Genes (987):
AADAT, AASDH, AASS, ABCB9, ABCC12, ABCD2, ABCD4, ABHD1, ABHD10, ABHD3, ABR, ACAA2, ACACB, ACADM, ACADVL, ACBD7, ACKR4, ACOT1, ACOT11, ACOT2, ACOX1, ACOX2, ACP6, ACSBG1, ACSBG2,
ACSF2, ACSL3, ACSL6, ACSM3, ACSS1, ADAMTSL5, ADCY2, ADCYAP1R1, ADD3, ADHFE1, ADORA2B, AGBL2, AGFG2, AGL, AGPAT3, AGPAT5, AGT, AHCYL1, AIFM1, AIFM3, AK4, AK4P3, AKT2, ALDH1L1, ALDH4A1,
ALDH5A1, ALDH6A1, ALDH7A1, ALDOC, AMER1, AMER2, AMIGO2, AMIGO3, AMOT, AMT, ANK2, AOX1, APOC3, APOE, APOH, APPL2, AQP1, AQP4, AQP7, AQP7B, AQP7P3, AQP9, ARHGAP5, ARHGEF26, ARHGEF4,
ARL6IP6, ARMH1, ARSJ, ASAP2, ASPG, ASPH, ASPNAT, ASRGL1, ASTN1, ATF7, ATL2, ATP13A4, ATP1A2, ATP1B2, ATP4A, AVIL, AXDND1, AXL, BAALC, BBOF1, BBOX1, BBS10, BBS2, BCAN, BCKDHB,
BCL2, BCO1, BDH2, BDKRB2, BHMT2, BIRC7, BMP1, BMP7, BMPR1A, BMPR1B, BOC, BTBD17, C4A, C4B, C4B_2, CA5B, CA8, CACHD1, CADM1, CAMK2G, CAMKMT, CAPN2, CAPN9, CAPS2, CAT,
CBR3, CBS, CBX2, CC2D2A, CCDC169-SOHLH2, CCDC170, CCDC60, CCDC78, CCDC80, CCND2, CCNL2, CCNO, CD38, CDC42EP4, CDH10, CDH2, CDH20, CDH4, CDHR3, CECR2, CELSR1, CEP85L, CERS1, CFAP100, CGRRF1,
CHI3L1, CHPT1, CHRDL1, CHRDL2, CHST1, CHST10, CIDEB, CIMAP1A, CIMAP1C, CIMAP3, CKAP5, CKB, CLDN10, CLU, CLUH, CLYBL, CNN1, CNTFR, COL16A1, COL5A3, COLQ, COX7B2, CPE, CPEB4, CPLANE2,
CPT1B, CR2, CRB1, CRB2, CRB3, CREB3L4, CROT, CRY2, CS, CSDC2, CSGALNACT1, CSPG5, CTDSPL, CTF1, CTH, CTNNA2, CTNND2, CTSO, CTXND1, CUBN, CYBRD1, CYP2D6, CYP2D7, CYP2J2, CYP4F11,
CYP4F12, CYP4F2, CYP4F3, CYP4V2, CYP7B1, DAAM2, DAG1, DBP, DBT, DBX2, DCHS2, DCLK2, DDAH1, DDHD1, DDIT4L, DDO, DDT, DDTL, DECR1, DENND1A, DHRS11, DHTKD1, DHX35, DIO2, DKK3,
DLG5, DMD, DMP1, DNAH12, DNAH7, DNAI1, DNAI3, DNALI1, DOCK7, DOK7, DOLK, DPF3, DPY19L3, DRC11, DTNA, DTX1, DYNC2H1, DZIP1L, ECHDC2, ECHDC3, EDNRB, EFCAB12, EFEMP1, EFEMP2, EFHB,
EFHC1, EFNA4, EGF, EGFL6, EGFR, ELF5, ELMO2, ELMOD3, ELOVL2, ELOVL5, ELP4, EMX2, EMX2OS, ENHO, ENKUR, ENO1, ENTPD2, ENTPD6, EPHX2, EPO, EPX, ERBB2, ETFA, ETNPPL, ETV4,
EVA1A, EVC, EVC2, EXD1, EYA1, EZR, F3, FABP7, FADS1, FADS2, FAM107A, FAM151A, FAM163A, FAM167A, FAM171A1, FAM171B, FAM181A, FAM181B, FAM184A, FAM187A, FAM20A, FAM227B, FAM228A, FAM228B, FARP1,
FARS2, FASTKD1, FAT1, FBLN1, FBXO2, FBXO44, FERMT2, FEZF2, FGD6, FGF2, FGFBP3, FGFR1, FGFR3, FGFRL1, FGG, FICD, FIRRE, FJX1, FKBP10, FMN2, FMO1, FMO4, FNDC4, FOXN4, FOXR2,
FREM2, FRMPD1, FSBP, FSD2, FSIP2, FUT9, FXYD1, FXYD3, FZD10, FZD2, FZD7, FZD8, GABBR1, GABRA2, GABRB1, GABRG1, GADD45G, GAN, GASK1A, GCDH, GCKR, GCNT4, GCSH, GDF10, GDF11,
GDPD2, GFAP, GGNBP1, GJA1, GJB2, GJB6, GLB1L, GLDC, GLI1, GLI2, GLI3, GLIS3, GLT8D1, GLUD1, GLUD2, GLUL, GLYCAM1, GNA14, GNAO1, GOLGA1, GON4L, GPAM, GPC2, GPC4, GPC5,
GPC6, GPM6A, GPR143, GPR156, GPR179, GPR19, GPR37L1, GPR87, GPRC5D, GPT, GRAMD1C, GRAMD2B, GRAMD4, GREB1, GRHL1, GRIFIN, GRIN2C, GRM3, GRTP1, GSTM1, GSTM3, GSTM5, GYS1, H1-6, HADHB,
HDHD5, HEPACAM, HEPH, HES5, HGF, HHATL, HHIPL1, HIBCH, HIF3A, HMGN3, HNF1A, HNF4G, HOGA1, HOPX, HPDL, HPSE2, HRH1, HRNR, HS2ST1, HS3ST3A1, HSD17B6, HSDL2, HSPB8, HTRA1, ID4,
IDH2, IFT27, IGDCC3, IGDCC4, IGFBP2, IGSF1, IGSF11, IL17D, IL33, IL9, IMPA1, IMPA2, IMPG2, INHBB, INTU, IQANK1, IQUB, IRAG1, ITGA7, ITIH3, ITM2C, ITSN1, KATNAL2, KCNA2, KCNE5,
KCNG4, KCNJ10, KCNJ13, KCNJ16, KCNN3, KCTD14, KCTD15, KIAA1210, KIAA1755, KIAA2012, KIF24, KIFC3, KIRREL2, KLF15, KLHDC7A, KLHL25, KLKB1, KMT2C, KREMEN1, KYAT3, LCAT, LDHB, LDHD, LENG8, LFNG,
LGALS12, LGALS4, LGI4, LGR4, LGR6, LHCGR, LHX2, LIFR, LIN52, LINGO4, LINS1, LIPT1, LIX1, LPIN1, LPIN3, LRIG1, LRP4, LRRC23, LRRC43, LRRC52, LRRC58, LRRC8A, LRRC9, LRTOMT, LSAMP,
LTBP1, MACF1, MALAT1, MALRD1, MALSU1, MAOB, MAP3K19, MAP7D3, MAPK4, MBOAT2, MCCC1, MCUR1, MEGF10, MEIS2, MFAP3L, MFGE8, MGLL, MGST1, MICALL2, MIMS2, MIR208A, MIR568, MKS1, MLC1, MMD2,
MMUT, MOXD1, MRAS, MRO, MROH6, MROH7, MROH8, MSI1, MSI2, MSMO1, MST1, MST1L, MSX2, MT1X, MT2A, MT3, MTHFD1, MTMR1, MTMR11, MTSS2, MTTP, MYH15, MYH6, MYO10, MYO6,
MYOC, MYOM3, MYORG, NAAA, NADK2, NAPRT, NAT8, NAT8B, NAV2, NCAN, NDP, NDRG2, NEIL1, NEK11, NEK5, NEK8, NFATC4, NFIA, NGEF, NHSL1, NIM1K, NINL, NKAIN4, NKX1-2, NLN,
NME9, NOTCH2, NPAS2, NPAS3, NPHP3, NPHS1, NPR2, NQO1, NR1D1, NR1H3, NR2E1, NR2F1, NRCAM, NRXN1, NSMF, NTM, NTRK2, NTSR2, NUDT12, NWD1, OAF, OAT, OLAH, OPLAH, OR10AD1,
OR8K3, OTX1, OVOL1, P4HA3, PACRG, PAFAH2, PALLD, PAMR1, PANK1, PAPLN, PAQR6, PAQR7, PAQR8, PARD3B, PARP3, PAX4, PAX6, PAX9, PBX1, PBXIP1, PCDH10, PCDHGA10, PCDHGA12, PCDHGA3, PCDHGA4,
PCDHGB5, PCDHGB7, PCDHGC3, PCDHGC5, PCSK9, PDE9A, PDLIM4, PDP2, PER3, PEX11A, PFKFB1, PFKFB2, PFKM, PGM1, PHEX, PHF21B, PHGDH, PHKA1, PHKB, PHKG1, PIGS, PIPOX, PITPNC1, PLA2G3, PLA2G5,
PLA2G7, PLCD1, PLCD4, PLD2, PLIN1, PLIN5, PLN, PLOD2, PLPP3, PLXNB1, PM20D1, PMM1, PNISR, POFUT3, POLR3H, PON2, POU2F1, POU3F2, POU3F3, POU3F4, PPARA, PPARGC1A, PPIL6, PPP1R1B, PPP1R3C,
PPP1R3D, PPP1R3G, PPP1R42, PPP2R5A, PRDM16, PRDX6, PREX2, PRKAG3, PRKD1, PRNP, PROCA1, PRODH, PROM2, PRR5, PRRX2, PRSS35, PRSS37, PRSS45P, PRSS56, PRXL2A, PSD2, PSPH, PTAR1, PTCH1, PTCH2,
PTN, PTPN13, PTPN9, PTPRF, PTPRZ1, PTX3, PXMP2, PYGB, PYGM, PYURF, RAB30, RAB34, RANBP3L, RAPGEF3, RASA2, RASSF10, RAVER2, RCN2, RDH10, RDH5, RECQL5, REPIN1, RETSAT, RFTN2, RFX2,
RFX3, RFX4, RGMA, RGN, RGR, RGS20, RGS22, RHBG, RHOBTB3, RIDA, RLBP1, RNF170, RNF182, RNF215, ROPN1, ROPN1B, RORA, RORB, RPAP2, RPE65, RRS1, RSPH14, RXFP2, S1PR1, SACK1A,
SACK1B, SALL2, SARDH, SASH1, SAXO4, SCARA3, SCG3, SCN11A, SCTR, SDC2, SDC4, SDS, SDSL, SEC14L2, SELENBP1, SEMA4A, SEMA4B, SERHL, SERHL2, SERPINE2, SESN3, SFRP5, SFXN1, SFXN5, SH3PXD2B,
SHPK, SIX5, SKIDA1, SLC12A4, SLC13A1, SLC13A3, SLC13A5, SLC14A1, SLC14A2, SLC15A2, SLC18B1, SLC1A2, SLC1A3, SLC1A4, SLC20A1, SLC22A4, SLC25A18, SLC25A2, SLC25A20, SLC25A21, SLC25A33, SLC25A34, SLC25A35, SLC25A48, SLC25A53,
SLC26A5, SLC26A6, SLC27A1, SLC29A2, SLC2A10, SLC2A4, SLC30A10, SLC35D1, SLC39A11, SLC39A12, SLC39A14, SLC41A1, SLC44A3, SLC4A4, SLC6A1, SLC6A11, SLC7A10, SLC7A11, SLC7A2, SLC8B1, SLCO1B1, SLCO1B3, SLCO1B7, SLCO1C1, SLITRK2,
SMO, SMOX, SMPD2, SNCAIP, SNORC, SNTA1, SOHLH2, SON, SORBS1, SORCS2, SOX1, SOX2, SOX21, SOX9, SP5, SPAG1, SPARCL1, SPATA1, SPATA17, SPATA18, SPATA3, SPEF2, SPIRE1, SPMIP11, SPON1,
SPRY2, SREBF1, SRPX, ST3GAL4, ST6GALNAC5, STAG3, STON2, SUGCT, SULT6B1, SUMF2, SUOX, SYBU, SYCP2, SYCP3, SYNE1, SYPL2, TBC1D19, TCF7L2, TCTN1, TECTB, TEKT1, TEKT5, TET1, TEX11, TEX12,
TEX9, TFAP2C, TFCP2L1, TGFBR3L, THBS4, THRSP, TIMP4, TLCD1, TLCD5, TM7SF2, TM9SF4, TMC1, TMED8, TMEM129, TMEM161B, TMEM164, TMEM170B, TMEM218, TMEM229A, TMEM253, TMEM47, TMEM51, TMEM53, TMEM82, TMIE,
TMPRSS3, TMPRSS7, TMT1B, TNC, TNIK, TNNI3, TNNT3, TOGARAM2, TOM1L1, TOMT, TOX, TP53BP2, TP53I13, TP63, TPCN1, TRAF3IP2, TRAK1, TRDN, TRIL, TRIM29, TRIM9, TRPM3, TRPS1, TRPT1, TSHR,
TSPAN7, TST, TTC12, TTC16, TTLL4, TTLL6, TTLL8, TTPA, TTYH1, TTYH3, TUBB2B, TULP3, UBR5, UCP3, UGP2, UGT1A3, UGT1A4, UGT1A5, UPK3BL1, USP19, USP40, VANGL2, VAV3, VEGFA, VEPH1,
VGLL2, VIT, VNN1, WASF3, WBP2NL, WDR38, WDR49, WDR5B, WFS1, WIF1, WNK2, WNT7A, WNT7B, WWC1, XKRX, XPNPEP3, XRCC2, YAP1, YY1AP1, ZBTB20, ZBTB41, ZBTB7C, ZFYVE21, ZHX3, ZIC5,
ZMYND12, ZNF2, ZNF383, ZNF423, ZNF438, ZNF446, ZNF467, ZNF521, ZNF532, ZNF641, ZNF775, ZNRF3

Study: PMID:29892006
